BRD-K54647312
Homo sapiens, Harmonizome dataset LINCS L1000 CMAP Chemical Perturbation Consensus Signatures

Set type: small molecule perturbation
Association: gene-small molecule associations by differential expression of gene following small molecule perturbation
Measurement: gene expression by L1000 assay

Increased expression (51):
- BTK (Bruton tyrosine kinase)
- GNAI1 (G protein subunit alpha i1)
- TPSAB1 (tryptase alpha/beta 1)
- CCSER2 (coiled-coil serine rich protein 2)
- KLK5 (kallikrein related peptidase 5)
- IKZF2 (IKAROS family zinc finger 2)
- ADH6 (alcohol dehydrogenase 6 (class V))
- STEAP4 (STEAP4 metalloreductase)
- JADE3 (jade family PHD finger 3)
- HPGDS (hematopoietic prostaglandin D synthase)
- PLCB3 (phospholipase C beta 3)
- GLUD1 (glutamate dehydrogenase 1)
- FGF23 (fibroblast growth factor 23)
- CD52 (CD52 molecule)
- MBNL3 (muscleblind like splicing regulator 3)
- HUNK (hormonally up-regulated Neu-associated kinase)
- SLC19A3 (solute carrier family 19 member 3)
- PFKL (phosphofructokinase, liver type)
- CCDC85C (coiled-coil domain containing 85C)
- MSX2 (msh homeobox 2)
- STARD13 (StAR related lipid transfer domain containing 13)
- CYP4B1 (cytochrome P450 family 4 subfamily B member 1)
- TMSB10 (thymosin beta 10)
- CPA3 (carboxypeptidase A3)
- RPL35A (ribosomal protein L35a)
- GYPB (glycophorin B (MNS blood group))
- MTHFSD (methenyltetrahydrofolate synthetase domain containing)
- DERA (deoxyribose-phosphate aldolase)
- DOCK10 (dedicator of cytokinesis 10)
- ADIRF (adipogenesis regulatory factor)
- SYNPO2L (synaptopodin 2 like)
- RNASE1 (ribonuclease A family member 1, pancreatic)
- ABCD3 (ATP binding cassette subfamily D member 3)
- ZSCAN31 (zinc finger and SCAN domain containing 31)
- KITLG (KIT ligand)
- BZW2 (basic leucine zipper and W2 domains 2)
- EML1 (EMAP like 1)
- CCL15 (C-C motif chemokine ligand 15)
- ENPP1 (ectonucleotide pyrophosphatase/phosphodiesterase 1)
- DSN1 (DSN1 component of MIS12 kinetochore complex)
- SCML2 (Scm polycomb group protein like 2)
- ATRAID (all-trans retinoic acid induced differentiation factor)
- TSPAN2 (tetraspanin 2)
- COX7C (cytochrome c oxidase subunit 7C)
- OBI1 (ORC ubiquitin ligase 1)
- GPX5 (glutathione peroxidase 5)
- CDH22 (cadherin 22)
- KANK3 (KN motif and ankyrin repeat domains 3)
- KHSRP (KH-type splicing regulatory protein)
- DPYSL3 (dihydropyrimidinase like 3)
- SLC16A7 (solute carrier family 16 member 7)

Decreased expression (55):
PSMD9, AIM2, NGRN, RALB, MCOLN1, DNM1L, CNDP2, EPHA1, MRPS2, SIGLEC7, CRYGB, FAM174B, TMEM132A, ZNF271P, TMEM176A, ISG20, TEX28, ITPK1, RBMS2, KYAT1, TIMM13, BPHL, CAMK2N1, PLA2G3, PXMP2,
ZNF232, IL32, YIF1B, TMEM176B, RPS28, GPR52, SMCO4, SIT1, CYTH2, CSN3, MLXIP, DTNA, SLC38A7, SQSTM1, PCNX2, KIF3B, NPFFR1, LIMA1, OR10J1, CASR, BCKDHB, CDK3, PNKP, CSHL1, GNA13,
IL13RA1, HOXB6, SH2D3A, TAOK3, CSN2
